CPC005 A549 24H-ala-ala-phe-cmk-10.0
Homo sapiens, Enrichr library LINCS L1000 Chem Pert

Set type: genes differentially expressed after treatment with a drug or compound
Resource: https://clue.io/

Up-regulated or higher (68):
ABHD6 ACTG1 ADAMTS13 API5 ATG13 CAST CD24 CDC42EP4 CLCNKB COMMD8 COPS8 CPNE6 CPOX CRYGB CTNNAL1 CXCR5 DCSTAMP DDAH1 DDX27 DNMT1 E2F1 EIF5A EPHX2 FSD1 GMFB
GNG5 GULP1 HBB HDGFL3 HGD HMBS HUNK HUS1 IGHM IGHMBP2 IL13RA1 IMPG1 IPPK ISL1 KCNMA1 KDM3A LHX1 LRPAP1 MOG MPZL1 NPHP4 NTRK2 NUDT9 P2RY13 PCBD1
PCSK2 PREP PSG3 PTK2 SNX11 SPATA6 SYNRG TAFAZZIN TAPBPL TBC1D1 TCTN3 TG TM6SF1 TXNRD1 WWOX ZWINT ZXDB ZXDC

Down-regulated or lower (53):
ANKRD36BP2 APMAP ARHGAP25 ARID1A ATF4 ATP2B1 ATP6V0E1 B9D2 BAHCC1 BCAT1 BFAR C10orf95 C6orf62 CA14 CASP10 CASP2 CCL22 CCNF CDC14B CLDN7 CMPK1 CORO1A CPNE3 CSTF1 CTNNA1
CTNND1 DHRS2 DICER1 DLGAP4 DRD3 EDDM3B EHD1 ENPP1 EXT2 GAR1 GZMK HEBP1 HFE HLA-DRA HLF HLTF KLHL21 MAST2 MLLT11 NTRK2 PLXND1 PPP2R5D PRB1 RETREG2 REX1BD
SLC2A6 TMEM230 ZNF586
